Organism: Homo sapiens
Source: Enrichr library LINCS L1000 Chem Pert
Set type: genes differentially expressed after treatment with a drug or compound
Resource: https://clue.io/

Up-regulated or higher (136):
AARS1 ABCF2 ADCY3 ADCYAP1 ADRA1D AFM AGK ALDOC ALG8 AMPD3 AOX1 APMAP APOF ARFGEF1 ARHGEF17 ARID4B ASTN2 ATAD2 ATP2A3 BLCAP BTN3A2 C6orf120 CACNA1G CALD1 CALU
CAPN1 CAPN10 CAPN5 CAPZB CASP6 CASQ1 CAV2 CAV3 CCDC85B CCHCR1 CCKBR CCNA2 CD3G CEBPD CEP104 CEP164 CFH CLASP2 CLEC4A CNOT7 CNTN2 CNTN5 COL4A6 COMMD8 COPS2
COPZ1 CROCCP3 CRTC1 CSNK1A1 CTAGE11P CUL5 CYP3A4 DPT DPYS DUSP22 EBP EI24 ELP4 ERO1B ESM1 ESRP1 ETV2 EXD3 EXT2 EYA2 FAM13B FASTKD2 FCER1G FOXC2 FOXN3
FRS2 FUBP1 FUS GABBR2 GGCX GNL3L GOLPH3L GPHN GREM2 GRM1 GTF2H1 GTF3C1 GZMH HAUS6 HCCS HDAC6 HLA-DRA HNRNPDL HTR5A HTRA2 HUS1 IGF2BP2 IKBKB ILRUN IMPDH1
ITGA7 ITGAE JAG2 KBTBD11 KYAT3 LDLRAD4 MARS1 MTCL1 NR1H2 NRG1 NVL PDLIM2 PECR PNP POLB POU4F2 PPIA PPP1R17 PPP2R5D PROS1 PYGL RAD50 RELB RTL8C SEL1L3
SLC25A46 SLC39A8 SMNDC1 SUGCT TAF1A TAF1D TCTA TIPARP TP53 WIPI1 ZNF451

Down-regulated or lower (193):
FLJ11292, CTAG2, CD27, PSME2, NAXD, CHMP6, FOLH1, BNC2, HLA-B, ANXA3, ABCG4, CNIH1, CYLD, FAM193B, BCL2L1, GFI1B, CBFA2T2, FXYD3, AAK1, ARHGDIB, WWOX, CHFR, NUSAP1, ARL1, ELMO1,
BACH1, SLC14A2, ECEL1, HAMP, APC2, GML, NOTCH1, MROH9, KLHL21, TRAM2, IL16, TRAPPC14, DSG2, ACTB, CD84, EIF4G1, CDKL5, DCLK1, LDAH, DSCC1, FGFR4, AMT, TSPAN3, LAMA3, STAT5B,
CNOT4, DLGAP1, ASPH, TEDC2, GUCY1A2, GSTA1, BATF, ALOX12B, CAPN11, HYOU1, CHEK1, YRDC, CDC6, GTF2A1, FRAT1, ASB1, CENPA, GOSR2, EED, COL4A6, CDC16, GAS7, CREBL2, FNBP1, CIZ1,
DUSP3, EGFR, TFDP1, AMZ2, CLTA, LAGE3, TIMM17B, GPATCH3, AMH, GRIA3, TIMM9, IL1R1, GUCA2B, TRIB3, GRN, COL5A1, ATP6V1D, ARHGAP28, EXT2, CD86, DAXX, GDF2, GNAS, AHCYL2, GRIA2,
ADCY1, PTPRC, GPC4, APAF1, CMKLR1, GABRG2, ARSB, DNAAF1, GRID2, CCL8, HROB, COPZ2, PEX11A, ATP2B4, ADGRA2, EXOSC5, CARMIL1, CCNF, DLX4, MAB21L4, APOOL, FRAT2, CDH18, CEP97, FUBP1,
CIC, DENR, NENF, ACTA1, GRK3, BTD, BZW1, H2AC8, EIF4EBP1, DBN1, BCL6, AMD1, SATB1, FRS3, CLDN9, CFLAR, ITGB5, DTNB, FGF18, SACK1E, DYRK2, CA12, ALOX15B, ALOX12, GMNN,
DOK4, RRS1, FKBP15, CLPX, ADAM5, FCAR, CCT5, ACOT13, CACYBP, CIITA, GPX7, PRUNE1, BTN3A1, ABAT, ANXA11, GGTLC2, FGFR2, GP9, DPAGT1, GNAQ, SNCA, ABHD2, CD47, ANKLE2, RPN1,
CES3, AIRE, TMEM258, DEGS1, ADRA1A, DNAJC9, GPR25, BBS4, HSPG2, EPHB2, MYL9, MAPK13, CDK10, ASB4, CILP, GABPB1, ARHGAP26, ADCK2

Set: CPC006 MCF7 24H-ku-0063794-10.0
